Set: MEG3-ASO_G0214548_AD_09-DEGs
Species: Homo sapiens
Database: Enrichr library FANTOM6 lncRNA KD DEGs
Set type: genes differentially expressed after knockdown, knockout, mutation or overexpression of the named gene
Resource: https://fantom.gsc.riken.jp/6/

Up-regulated or higher (486):
ABCA5, ABCC5, ABHD18, ACCS, ADAM33, ADAMTS13, ADAMTS6, ADAMTS7, ADAMTS9-AS2, ADAP2, ADCY4, ADGRD1, ADGRL1-AS1, AFG1L, AGPAT4, AHSA2P, ALDH1A2, ALOX12-AS1, ANKAR, ANKRD10, ANKRD36, ANKRD36B, ANKRD36C, ANKRD44, AP1G2,
APBB3, APOLD1, ARHGAP27P1-BPTFP1-KPNA2P3, ARHGEF28, ARHGEF3, ASB16-AS1, ASH1L-AS1, ATG16L2, ATP6V0A1, ATP6V0D1-DT, BAZ2B, BICRA, BMS1P4, BTBD19, BTN2A2, C12orf75-AS1, C1RL-AS1, C2CD5, CACHD1, CACNA1C-IT2, CAMK2D, CARD9, CBLB, CBLN3, CCDC14,
CCDC144BP, CCDC150, CCDC180, CCDC57, CCDC66, CCDC7, CCDC9B, CCN2, CCNL1, CCNT2, CCT6A3P, CDK5RAP3, CENATAC, CENPC, CEP85L, CEP95, CERT1, CHD6, CHRM3, CKMT2-AS1, CLASP1, CLASRP, CLCN6, CLDN22, CLHC1,
CLK1, CLK4, CLSTN3, CLUHP3, COL27A1, COL4A5, CORO6, CPLANE1, CPNE7, CREB5, CROCCP2, CROCCP3, CSAD, CSMD2, CTC-338M12.4, CTC1, CTIF, DANT2, DCLK2, DGKB, DGLUCY, DHX34, DLGAP4-AS1, DMTF1, DNAAF9,
DNASE1, DNM3, DPY19L2, DYNC2H1, DZANK1, DZIP1L, ECHDC2, EOLA1-DT, EOLA2-DT, EP400P1, ETNK1, FAM156B, FAM86HP, FBXL2, FBXW7, FCHSD1, FER1L5, FLJ12825, FNBP4, FOXP2, FRG1-DT, FRMD6-AS2, FRY, FSD1L, FSIP2-AS2,
FTX, GABBR1, GABRE, GALT, GATD1-DT, GBA1LP, GBGT1, GCC2-AS1, GGT7, GLCCI1, GLIS3, GNAS-AS1, GOLGA8A, GOLGA8B, GPC2, GPR157, GPR173, GRIK2, GRIK5, GUSBP1, GUSBP11, GUSBP9, HCP5, HDAC9, HELB,
HLA-L, HMBOX1, HOOK2, HSD17B14, HSD17B7P2, HYCC2, INPP4B, IPPK, JARID2, KANSL1, KANTR, KCNT2, KDM4C, KDM6A, KDM7A, KHDC4, KIAA0319L, KIAA1328, KIAA1755, KIF17, KIF23-AS1, KIF26B, KLF12, KSR1, KYAT1,
L3MBTL1, LACC1, LARP4B-DT, LENG8, LENG8-AS1, LETMD1, LINC-PINT, LINC00106, LINC00472, LINC00680, LINC01237, LINC01265, LINC01270, LINC01410, LINC01535, LINC01572, LINC02210, LINC02615, LINC03009, LOC100505715, LOC100506403, LOC100996437, LOC101929710, LOC105377623, LOC105378663,
LOC652276, LPIN3, LRIG2, LRP1B, LRRC37A3, LRRC37B, MAGI2, MAGI3, MALAT1, MAML2, MAP3K14, MATCAP1, MBD5, MBL1P, MDM4, MEF2C-AS1, MIAT, MICAL1, MICU3, MIR181A2HG, MIR222, MIR3188, MIR34AHG, MIR99AHG, MISFA,
MNMIP1, MON2, MOV10L1, MRPS31P5, MSC-AS1, MSH3, MSH5, MSH5-SAPCD1, MST1, MTATP6P1, MTATP8P1, MTMR9LP, MTND1P23, MTND5P11, MZF1, N4BP2L2, NAA16, NABP1, NAPB, NBEAL1, NBR2, NEAT1, NEIL1, NEK8, NHS,
NKTR, NLRC5, NPIPB2, NPIPB5, NR2F2-AS1, NSUN4, NSUN5P1, NTF3, NUDT16-DT, OBSCN, OLMALINC, OPHN1, OSBPL7, PACC1, PAN2, PARAIL, PARD3B, PARP10, PAX3, PCCA, PCGF3-AS1, PDE7B, PDXDC2P, PDXDC2P-NPIPB14P, PGGHG,
PGLS-DT, PICK1, PILRB, PIPOX, PISD, PKD1, PLA2G4B, PLA2G6, PLA2R1, PLEKHH2, PLEKHM1, PLXNB3, PMS1, PMS2P3, PMS2P4, PNISR, POLG2, POLR1HASP, PPFIA4, PPP1R26-AS1, PRDM15, PRDX6-AS1, PRH1-TAS2R14, PRPF39, PRR4,
PRRT2, PSG8-AS1, PTBP2, PTGES3L, PTGIR, PTPRH, PVT1, PYROXD2, RABGAP1L, RAD51-AS1, RAD51B, RANBP17, RAPGEF6, RBM5, RBM6, RFX3, RFX8, RGL3, RGPD2, RHBDL2, RHOB, RIC1, RICTOR, RNF207, RNF213-AS1,
RNF215, RNPC3, RPL32P3, RPL8P5, RSRP1, SAP30L-AS1, SCAPER, SCN8A, SCYL3, SDHAP1, SDHAP2, SDHAP3, SDHAP4, SEPTIN7P2, SGIP1, SH3TC1, SHOX, SHPRH, SHTN1, SLC10A7, SLC16A1-AS1, SLC22A15, SLC22A4, SLC25A27, SLC25A35,
SLC25A45, SLC26A6, SLC38A6, SLC67A1, SLC7A5P1, SLC9A8, SMC5, SMG1, SMG1P1, SMG1P3, SMG1P5, SMPD4BP, SNAI3-AS1, SNHG12, SNHG20, SNHG22, SNHG26, SNX32, SOX6, SPEF2, SPEG, SSC5D, STAG3L1, STAG3L5P, STAG3L5P-PVRIG2P-PILRB,
STARD13, STARD9, STK36, STRA6, STX18-AS1, STX1B, SUGT1P4-STRA6LP, SUGT1P4-STRA6LP-CCDC180, SYNGAP1, SYT1, SZT2, TAF1C, TAF1D, TAPT1-AS1, TASP1, TBC1D19, TBC1D32, TEP1, TEPSIN, TET1, THADA, THBS3, THUMPD3-AS1, TMEM106A, TMEM147-AS1,
TMEM161B, TMEM198B, TMEM63A, TMEM91, TRAF5, TRIM46, TRIM52, TRIM62, TRIM66, TRMT10B, TRMT13, TRO, TRPM4, TSNARE1, TSSC2, TTC14, TTC21A, TXLNGY, UBE2Q2P1, UBXN6, UQCC6, USP3-AS1, UTY, UVRAG, VPS13B,
WDR27, WHRN, WSB1, WTAPP1, XAF1, ZBTB20, ZBTB40, ZBTB49, ZC2HC1A, ZC3H8, ZCCHC7, ZFC3H1, ZFHX3, ZFPM2, ZHX2, ZKSCAN8P1, ZMIZ1-AS1, ZNF10, ZNF141, ZNF154, ZNF169, ZNF224, ZNF225, ZNF236, ZNF248,
ZNF254, ZNF26, ZNF276, ZNF320, ZNF345, ZNF37BP, ZNF383, ZNF404, ZNF407, ZNF419, ZNF43, ZNF471, ZNF493, ZNF502, ZNF550, ZNF567, ZNF578, ZNF586, ZNF587, ZNF587B, ZNF594, ZNF594-DT, ZNF610, ZNF611, ZNF662,
ZNF692, ZNF700, ZNF708, ZNF75A, ZNF763, ZNF783, ZNF789, ZNF841, ZNF91, ZSCAN30, ZSWIM4

Down-regulated or lower (504):
ADD1, SLC10A3, ODC1, KDM1A, GTF2IP4, PDS5A, INAFM1, PPP1CA, PSMF1, IL6ST, REXO1, NADK, SMOX, THOP1, SVBP, NECTIN1, CNOT11, SRM, FEZ2, SLC9A7, ARL5AP3, C6orf120, FBH1, ORAI2, RNF220,
SMAP2, CSF1, C1orf122, CRTC2, FOXQ1, FZD2, CLN8-AS1, SCN1B, ZFP91, BTBD3, LAPTM4B, HNRNPAB, MARCKSL1, JMJD1C-AS1, ZHX1-C8orf76, CHST12, CEBPG, IQCE, PTP4A2, LARP6, SERP2, TOMM40, STK40, NDUFAF8, MIEN1,
CCNG2, CHLSN, PTMS, FOXM1, NID2, EI24, JMJD8, NECTIN2, ARPC5L, WDR5, MSX1, CRIP2, PDXP, ANKS1A, COL18A1, ITGA6, FMC1, FAM171A2, DNLZ, FAM120AOS, REPIN1, MYO5A, PAIP1, DNAAF2, YKT6,
AMFR, SIK3, TYRO3, GUK1, ICMT, TRIR, KLHDC2, CERK, JCAD, RNF166, GNAS, LIFR, E2F4, TMEM47, CRELD2, NINJ1, PRXL2B, CCDC137, RRAGC, SNRNP25, CEBPB, PXMP2, PLBD2, CAPNS1, CCZ1,
UBQLN4, USP21, CCNE1, DIAPH1, MYO1C, CEP55, CARNMT1, NACAD, NSD3, ACTR1B, RAB40B, GAL, RAB22A, IL13RA1, BCL7C, ELK3, MIR152, OGFR, EMILIN2, MANF, CTSZ, MICOS10-NBL1, PINK1, H4C16, SRSF9,
SDF2L1, GMEB2, POGLUT3, CLTB, GLCE, SLC35B2, MMP3, ITGA8, PDXK, EHD4, DCAF15, BAALC, CAPN2, NUS1, PODXL, TMEM200B, ZMYND19, CPNE2, GAMT, PPP1R9B, GAS2L1, CCN3, HDAC3, POLR1A, ADIPOR1,
BAP1, AXL, PRKAR2B, BACE2, HNRNPUL2, TMEM203, MACROH2A1, ELAVL1, TRIP13, TMEM248, FBXO3, C8orf82, RNF5, APPL1, SAPCD2, HMG20B, CENPV, GNPTAB, SMYD2, CYB5R3, RAB31, COMMD7, CPD, CLUH, CAMTA1,
MCM8, INPP5K, SPPL2A, DEXI, LOC102723728, CHRAC1, PREX1, TNIP2, PRRX2, RDH14, PLPP1, COTL1, ADI1, AGBL5, KRT10, MYLIP, SLK, HSPA1B, XBP1, RAB32, XPO6, RPP25, AURKAIP1, GTF3C4, GLTP,
SLC43A2, MFSD6, PITX1, PM20D2, FZD8, TXNL4A, DNAJC5, TRIM52-AS1, BTBD6, NUDT3, UROS, MPZL1, SNX3, STX2, MIR638, DESI2, PRELID1, TBC1D2, WWP1, ANPEP, SRP68, PLEK2, MAF1, TEX261, AMZ2,
RALBP1, USP12, CAVIN3, TLN1, PSIP1, SIGMAR1, RALY, ERFE, SMDT1, HINT2, UBE2S, GRK6, MAPKAP1, PAFAH1B2, STRBP, TEF, TRIM44, COLEC12, PGRMC2, JAK1, TDRD7, FBXW5, MKI67, SETD1A, POPDC3,
FAM162B, PIGX, LARP1, UBA2, KRAS, MZT2A, EXOSC6, SET, ST6GALNAC6, GSR, ANXA1, PABIR1, TMED2, ADO, C19orf47, PDHA1, SOCS3, PPP1R14B, ALG8, RNF130, FAM168B, H3C15, POLE4, DONSON, VKORC1L1,
FBXO34, GLRX5, VOPP1, NOMO3, PRADC1, BRD3, PRRC2A, NIPA1, SLC4A2, SCN5A, EIF5A, TRIM25, DOK6, QDPR, AK5, HSH2D, SLC61A1, SEPHS2, SMARCC1, KIF1C, SLC35G1, H1-0, MICALL1, RAP1A, CPTP,
BCAR1, RAP2A, CTXN1, GMPPB, PPP2R5D, ING2, CASKIN2, NT5C3B, MAD2L2, ZNF574, EIF2AK1, NHERF2, ERGIC1, FKBP8, MRGBP, IGFBP2, STS, IGFBP6, IFNGR2, RITA1, NRG1, LRATD1, WDTC1, SAMD1, TSPAN17,
ZFP28, SLC52A2, SMG5, CALM3, ARHGAP35, WIPI2, XPO7, SPA17, FBLN2, DNAJB5, PEA15, TMEM183A, HYAL2, ST3GAL2, AFAP1L1, NTAN1, SEPTIN11, MSRB2, PHF23, RABL6, GRB2, B3GLCT, SGMS2, HNRNPL, NIN,
PTGER3, ZNF768, FKBP4, FZR1, SPRING1, SSBP4, DRAP1, KCMF1, DAZAP1, FAM241A, PTPN11, STUB1, TSEN34, P4HB, NKX2-6, AGPAT2, MPST, B3GALT6, UBE2D4, EFHD2, SNF8, BMAL2, CDK9, MARCHF2, HDGFL3,
C15orf61, DHX32, CYC1, TASOR, IRF2BPL, UNC119B, GTF2E2, MALL, ARHGEF11, LAMC1, SURF1, EHMT2, SUDS3, FAAP20, NCKAP1, CDKN2D, CDK2AP1, CYP17A1-AS1, DIRAS3, LYSMD2, SNN, PPP2CA, B3GNT9, ZNF687, BAX,
SLC9D1, SELENON, RING1, ZPR1, ASB1, H2AZ2, HEBP2, TSR3, KLF3, AMIGO3, SENP3, ZNF236-DT, PTGER2, TRIM7, TCEA2, ZNF639, RMI2, RPUSD1, DICER1, GOLM1, KTN1, GUSB, BCL7B, NPTX1, ZNF395,
TXNDC5, PGAM5, KCTD3, FSCN1, SPATS2L, SOX11, TACC1, EDC4, RANBP1, ARF3, TMEM160, RNF126, RASSF3, BLTP2, HSF1, TMEM250, NAA30, RNF152, KDM3B, ZNF511, ZNF688, PLEKHF2, METTL9, MTCH1, BLOC1S4,
HACD2, ANKLE2, MAGEF1, ARL1, NICOL1, COX18, LIAT1, PITPNM1, NPY, PSMD2, UBE2D1, OAF, CBX2, FOXF2, SLC7A5, PIK3R2, NENF, TMEM214, ATP1A1, DYNLL2, RP9, RASL12, KCTD17, MEG3, IRAK1,
SNX7, HRAS, AIDA, SNORD36B, KREMEN1, TMEM158, IL17RA, ZDHHC3, FGFR1, VPS4A, EEIG2, SH3BP2, DNPEP, UCK1, NOL7, GADD45GIP1, MRPL41, RCE1, SHARPIN, PPP4C, GATA2, TGIF2-RAB5IF, SIX2, DPM3, RAB5IF,
ARRDC4, WBP1, APP, SLC30A4
